BC-51-ME52_1uM
Homo sapiens, Harmonizome dataset NIBR DRUG-seq U2OS MoA Box Gene Expression Profiles

Dose=1uM, 3,3'-Diindolylmethane, Indoleamine 2,3-dioxygenase Inhibitors;Androgen Receptor Antagonists;Aryl Hydrocarbon Receptor (AhR) Agonists targeting AHR, AR, IDO1 (Novartis, 3071)

Link: https://pubchem.ncbi.nlm.nih.gov/compound/3071
Set type: drug perturbation
Association: gene-drug perturbation associations by differential expression of gene following drug perturbation
Measurement: gene expression by RNA-seq

Increased expression (158):
CDPF1, MT2A, TGM2, TIMP1, ATP6V0B, ID3, KRT18, KRT17, NNMT, PHLDA3, GDF15, RPLP2, HRNR, C16orf86, RPL35, RHOC, C19orf33, RPLP1, CRYAB, KRTAP2-3, ESM1, MAP2K3, RPL37, SPNS1, IL18,
HMGA1, TM4SF1, SYTL3, RPS21, TMSB10, PHLDA2, MT1E, MYL2, RPS27, CCL3, UBA52, RPS15, SLC3A2, CCL4, RPS29, KISS1, VGF, ARPC4-TTLL3, COX6B1, SAA2, FAU, AVPI1, AEN, RPL36, CYP4F3,
IL4I1, PLAUR, CSRP1, IER3, RPS19, HMOX1, ITGB5, MYEOV, GUK1, LY6E, ZNHIT1, KRT8, RPS19BP1, IFITM3, SHC1, EIF3G, POLR2L, ETV4, IGFBP7, CXCL8, ZYX, PLK3, RHOG, LAMTOR1, BBC3,
EPHA2, IL24, SELENOM, RPL39, TNFRSF12A, SH3BGRL3, RPS28, GOLT1A, FXYD5, RPL31, RHOF, EVA1A, NECTIN4, MRPL13, SERF2, SCG5, PDLIM4, RPL29, FOSL1, SSR3, CLIC1, LRRC75A, LINC02762, RNASEH2A, SDC4,
PLEC, BAX, RPL19, TP53I3, MT1X, C19orf53, EDA2R, OSBP2, NR1H4, DUSP7, MFSD2B, CATSPER1, APEH, S100A2, NEDD4L, AP1S1, INSL4, SERTAD1, CCL20, DUSP2, SPHK1, BCL2L1, GALE, ZNF593, PPP1R18,
MYL12A, ARPC1B, ATAD3B, FDXR, LAMA1, UBTD1, CD63, ITPA, MAFF, TMEM205, FGF1, MMP3, RUVBL2, OSGIN1, TENM4, RPL37A, MMP10, MGLL, NUPR1, RAMP3, A2M, RRAD, COASY, RGL2, MICOS13,
PHPT1, RPL38, C11orf24, ALG3, PFN1, TEX264, CSAG3, RPS10

Decreased expression (138):
TMSB4X, TPM1, RRM2, UBE2C, CXCL14, CENPF, CDCA3, ARL6IP1, RPL11, TOP2A, PCLAF, MCM3, MELK, MAGED1, LRRC37B, PIF1, PFDN1, HAUS8, FSTL1, HJURP, RXYLT1, SCD, TIMELESS, IFNGR1, PTMA,
PRKAR2A, DHRS2, ARHGEF39, GLS2, HNRNPD, EDN2, MTHFD2, HMGB2, NUP62, CNPY4, KTN1, NFKBIA, ERG28, MCM7, HYLS1, KRT80, PDXK, CDC25C, LMCD1, TACC3, RHNO1, DPYSL3, ACKR3, STMN1, MYL6,
JPT1, SLC12A7, WNT11, CBX1, RBFOX2, HAPLN1, BIRC5, CDCA8, PARP2, HAUS4, PSAT1, POLD1, MAP1B, CALM2, PDLIM1, WTAP, RAB10, MAB21L4, AP1M2, TMSB15B, BEX3, YWHAH, KIF4A, OIP5, AURKA,
CDK4, DUT, CPA4, SNAPC1, SDHAF3, COL1A1, COL12A1, KIFC1, CDKN3, NCAPD2, GLO1, CENPM, DTYMK, PDE7A, CDKN2C, NFIB, TRIP13, RFC5, TPX2, CKAP2L, CDKN2D, HADH, GPT2, CERCAM, CCDC34,
LOXL4, FZD2, NAP1L1, VIM, MN1, GTSE1, SGCE, MFF, HSPA1B, CENPA, AFG3L2, MTMR4, KPNA2, MARCKSL1, P4HA2, NES, UXT, CYB5A, TARDBP, EID1, HNRNPA2B1, ANP32B, AKIP1, PCBP1, FANCG,
NONO, TPD52, TMEM37, HACD3, SUMO2, DNMT1, RBPJ, SPG21, GSTM4, RNPS1, CDC25B, GP6, CENPH
